Set: CPC007 A549 24H-ncgc00183226-01-10.0
Species: Homo sapiens
Database: Enrichr library LINCS L1000 Chem Pert
Set type: genes differentially expressed after treatment with a drug or compound
Resource: https://clue.io/

Up-regulated or higher (99):
- TGFB2 (transforming growth factor beta 2)
- RAP1GAP (RAP1 GTPase activating protein)
- XBP1 (X-box binding protein 1)
- CCND2 (cyclin D2)
- BTF3P11 (basic transcription factor 3 pseudogene 11)
- CREB1 (cAMP responsive element binding protein 1)
- ADAM17 (ADAM metallopeptidase domain 17)
- CEP104 (centrosomal protein 104)
- TNFRSF25 (TNF receptor superfamily member 25)
- AKR1B1 (aldo-keto reductase family 1 member B)
- SLC14A2 (solute carrier family 14 member 2)
- ENDOU (endonuclease, poly(U) specific)
- ENC1 (ectodermal-neural cortex 1)
- GAL (galanin and GMAP prepropeptide)
- CLDN7 (claudin 7)
- ASCL3 (achaete-scute family bHLH transcription factor 3)
- C1orf35 (chromosome 1 open reading frame 35)
- CYP51A1 (cytochrome P450 family 51 subfamily A member 1)
- PTPN1 (protein tyrosine phosphatase non-receptor type 1)
- SLC5A6 (solute carrier family 5 member 6)
- CYP2E1 (cytochrome P450 family 2 subfamily E member 1)
- ABCA5 (ATP binding cassette subfamily A member 5)
- ASB4 (ankyrin repeat and SOCS box containing 4)
- TAF1A (TATA-box binding protein associated factor, RNA polymerase I subunit A)
- PSMD4 (proteasome 26S subunit ubiquitin receptor, non-ATPase 4)
- GNL3L (G protein nucleolar 3 like)
- AGRN (agrin)
- PNP (purine nucleoside phosphorylase)
- HNRNPAB (heterogeneous nuclear ribonucleoprotein A/B)
- RAC2 (Rac family small GTPase 2)
- ARIH1 (ariadne RBR E3 ubiquitin protein ligase 1)
- IFNGR1 (interferon gamma receptor 1)
- ATXN10 (ataxin 10)
- ACAA2 (acetyl-CoA acyltransferase 2)
- PPP2R5D (protein phosphatase 2 regulatory subunit B'delta)
- NR3C1 (nuclear receptor subfamily 3 group C member 1)
- EPRS1 (glutamyl-prolyl-tRNA synthetase 1)
- KATNA1 (katanin catalytic subunit A1)
- HLA-DMA (major histocompatibility complex, class II, DM alpha)
- BAHCC1 (BAH domain and coiled-coil containing 1)
- CTSS (cathepsin S)
- IL21R (interleukin 21 receptor)
- CD84 (CD84 molecule)
- HLF (HLF transcription factor, PAR bZIP family member)
- P4HA2 (prolyl 4-hydroxylase subunit alpha 2)
- ATRX (ATRX chromatin remodeler)
- SH3BP5 (SH3 domain binding protein 5)
- STAMBP (STAM binding protein)
- BAIAP2 (BAR/IMD domain containing adaptor protein 2)
- ELAVL2 (ELAV like RNA binding protein 2)
- NPAS2 (neuronal PAS domain protein 2)
- DDB2 (damage specific DNA binding protein 2)
- ADCY2 (adenylate cyclase 2)
- ODR4 (odr-4 GPCR localization factor homolog)
- NR3C2 (nuclear receptor subfamily 3 group C member 2)
- TBC1D1 (TBC1 domain family member 1)
- BMP10 (bone morphogenetic protein 10)
- HLTF (helicase like transcription factor)
- DDIT4 (DNA damage inducible transcript 4)
- HEBP1 (heme binding protein 1)
- CLDN15 (claudin 15)
- CERS4 (ceramide synthase 4)
- MGRN1 (mahogunin ring finger 1)
- EPOR (erythropoietin receptor)
- INKA2 (inka box actin regulator 2)
- H2BC4 (H2B clustered histone 4)
- APOE (apolipoprotein E)
- ARPC2 (actin related protein 2/3 complex subunit 2)
- EMC7 (ER membrane protein complex subunit 7)
- EI24 (EI24 autophagy associated transmembrane protein)
- DMWD (DM1 locus, WD repeat containing)
- BCLAF1 (BCL2 associated transcription factor 1)
- MAP3K11 (mitogen-activated protein kinase kinase kinase 11)
- ACSBG1 (acyl-CoA synthetase bubblegum family member 1)
- PPP2R3B (protein phosphatase 2 regulatory subunit B''beta)
- CASP1 (caspase 1)
- TPI1 (triosephosphate isomerase 1)
- LHFPL6 (LHFPL tetraspan subfamily member 6)
- PHKB (phosphorylase kinase regulatory subunit beta)
- ATXN1 (ataxin 1)
- ASCL2 (achaete-scute family bHLH transcription factor 2)
- SYK (spleen associated tyrosine kinase)
- BCR (BCR activator of RhoGEF and GTPase)
- AAGAB (alpha and gamma adaptin binding protein)
- ACKR4 (atypical chemokine receptor 4)
- AFF1 (ALF transcription elongation factor 1)
- STXBP1 (syntaxin binding protein 1)
- ERG (ETS transcription factor ERG)
- HUS1 (HUS1 checkpoint clamp component)
- COPZ1 (coat protein complex I subunit zeta 1)
- NSUN5 (NOP2/Sun RNA methyltransferase 5)
- BICD1 (BICD cargo adaptor 1)
- EYA2 (EYA transcriptional coactivator and phosphatase 2)
- BCS1L (BCS1 ubiquinol-cytochrome c reductase complex chaperone)
- RAD50 (RAD50 double strand break repair protein)
- AP1M2 (adaptor related protein complex 1 subunit mu 2)
- ARL4A (ARF like GTPase 4A)
- CAPG (capping actin protein, gelsolin like)
- ZNF512B (zinc finger protein 512B)

Down-regulated or lower (111):
ABCC3, ACTB, ADAM5, ADCY1, ADGRE3, AGXT, ALDH1A3, ALOX12, ALOX12B, AMD1, ANK2, ANKRD12, ANPEP, AP3S2, APPBP2, APRT, ARHGAP26, ARHGAP32, ARHGAP33, ARL1, ASB1, ASS1, ATN1, ATP2A3, ATP6V1D,
ATP8B4, ATP9A, AURKA, BABAM2, BCAP29, BCL6, BET1, CASP10, CCL8, CD47, CD7, CDC14A, CDC16, CDKL5, CES3, CLEC5A, CLEC7A, CLOCK, CLTC, CMKLR1, COA1, COL4A6, COL5A1, COX11, CSGALNACT2,
CTDP1, DCAKD, DECR1, DEGS1, DUSP3, EED, EGFR, EIF4EBP1, EIF5A, EPHA3, FMO2, FOLH1, FUBP1, FXYD3, GABRG2, GM2A, GNAS, GNB3, GNG5, GPLD1, GPRASP3, GPX7, GUCY1A2, GYG2, H2AC8,
HAX1, HBB, HOXC4, IER3IP1, IGHA1, IKBKE, IL16, IL1B, IL22RA1, JMJD6, KRT10, LAGE3, LILRB3, LRRC41, LSR, MELK, MFNG, MYL9, NENF, NOS3, OAZ2, PAFAH1B3, PHC1, PMS2P3, PRKCI,
PRLH, PSME2, QTGAL, RETREG2, STAT5B, TM9SF3, TMEM97, TRAM2, TSPAN3, WASF3, ZC2HC1C
